Gene set: CPC006 OV7 6H-imd 0354-10.0
Species: Homo sapiens
Database: Enrichr library LINCS L1000 Chem Pert
Set type: genes differentially expressed after treatment with a drug or compound
Resource: https://clue.io/

Up-regulated or higher (131):
ADCY2 ADGRE5 ADGRL4 ADH5 AKR1C2 ALG8 ALOX5AP APEH APIP ARHGAP28 ASRGL1 ATP2B2 ATP2C1 ATP6V0E1 BATF BBS10 BMP3 C5 CA12 CAB39 CADM4 CARMIL1 CBFA2T2 CCDC6 CCHCR1
CGREF1 CHRDL1 CHRNA9 CHRNG CIZ1 CLCN7 CLEC4A CLTA COPS7A COPS7B CRISP3 CRK CROCC DARS1 DENR DICER1 DLEC1 DLGAP1 DLGAP4 DMWD DNMT3L DSG2 DTNA EP400 EPOR
ERC2 GINS3 GNB5 HAVCR1 HSD17B11 IGHM IKBKB IKBKE IL1R1 ITCH ITGA7 KCNAB1 KCNK1 KIF5C LOXL1 LSM14A MNAT1 MPC2 MVB12B NAXD NEU2 NOTCH1 NPEPL1 NQO2 NRSN2
NRTN NUP93 OGFRL1 PLK1 PLOD2 PLP1 PLS3 PLSCR2 PLSCR4 PLVAP PLXDC1 PLXNA1 PLXNB1 PODXL POLE2 POLR3F POP5 PRX PTK2B RAP1GAP RBM15B REEP4 RFPL2 RFX1 RGS5
RIMS2 RNASEH2A RPA1 RPL18 RPL39L RREB1 SERPINB13 SERPINB3 SIKE1 SLC22A1 SLC29A1 SLC30A10 SLC35E2A SLC38A6 SMNDC1 SNAPC3 SNCA SOD2 SPINK2 SPN SPPL2B SQLE SRC SRGN SSTR3
STAMBP TAOK2 TIPARP TRIM13 UBQLN2 USP22

Down-regulated or lower (60):
- NR2C2 (nuclear receptor subfamily 2 group C member 2)
- CTRB2 (chymotrypsinogen B2)
- GYG2 (glycogenin 2)
- DICER1 (dicer 1, ribonuclease III)
- LPGAT1 (lysophosphatidylglycerol acyltransferase 1)
- ARHGEF4 (Rho guanine nucleotide exchange factor 4)
- CAPRIN2 (caprin family member 2)
- PPP2R5A (protein phosphatase 2 regulatory subunit B'alpha)
- LINC01565 (long independently transcribed non-coding RNA 1565)
- ADA (adenosine deaminase)
- NUP133 (nucleoporin 133)
- ITGB4 (integrin subunit beta 4)
- ATRX (ATRX chromatin remodeler)
- NPRL3 (NPR3 like, GATOR1 complex subunit)
- BAIAP2 (BAR/IMD domain containing adaptor protein 2)
- DDX19A (DEAD-box helicase 19A)
- MELK (maternal embryonic leucine zipper kinase)
- CETN3 (centrin 3)
- BCL7A (BAF chromatin remodeling complex subunit BCL7A)
- AKR1C1 (aldo-keto reductase family 1 member C1)
- NR0B1 (nuclear receptor subfamily 0 group B member 1)
- EED (embryonic ectoderm development)
- CBLB (Cbl proto-oncogene B)
- TDRD3 (tudor domain containing 3)
- CYP2A6 (cytochrome P450 family 2 subfamily A member 6)
- AGER (advanced glycosylation end-product specific receptor)
- IGFALS (insulin like growth factor binding protein acid labile subunit)
- APOC4 (apolipoprotein C4)
- PRPF18 (pre-mRNA processing factor 18)
- IFT122 (intraflagellar transport 122)
- AHNAK (AHNAK nucleoprotein)
- NRP1 (neuropilin 1)
- AURKA (aurora kinase A)
- BCAT1 (branched chain amino acid transaminase 1)
- NR0B2 (nuclear receptor subfamily 0 group B member 2)
- ANKRA2 (ankyrin repeat family A member 2)
- BRCA2 (BRCA2 DNA repair associated)
- CUL3 (cullin 3)
- ATXN7L1 (ataxin 7 like 1)
- IL16 (interleukin 16)
- TSPAN3 (tetraspanin 3)
- ATP6V0A2 (ATPase H+ transporting V0 subunit a2)
- XPNPEP2 (X-prolyl aminopeptidase 2)
- RRP1B (ribosomal RNA processing 1B)
- AUP1 (AUP1 lipid droplet regulating VLDL assembly factor)
- CD84 (CD84 molecule)
- XBP1 (X-box binding protein 1)
- HNRNPL (heterogeneous nuclear ribonucleoprotein L)
- RAB27A (RAB27A, member RAS oncogene family)
- ABCC6 (ATP binding cassette subfamily C member 6)
- VGLL4 (vestigial like family member 4)
- NR2E1 (nuclear receptor subfamily 2 group E member 1)
- C6orf62 (chromosome 6 open reading frame 62)
- ASGR2 (asialoglycoprotein receptor 2)
- GABRR2 (gamma-aminobutyric acid type A receptor subunit rho2)
- CCNL2 (cyclin L2)
- C19orf53 (chromosome 19 open reading frame 53)
- AP1M2 (adaptor related protein complex 1 subunit mu 2)
- EIF3M (eukaryotic translation initiation factor 3 subunit M)
- AKAP9 (A-kinase anchoring protein 9)
